# SNU13

Organism: Homo sapiens
Source: Harmonizome dataset CM4AI KOLF21J CRISPRi Gene Perturbation Atlas
Set type: gene perturbation
Association: gene-gene perturbation associations by differential expression of gene A following perturbation of gene B
Measurement: gene expression by RNA-seq

small nuclear ribonucleoprotein 13 (NCBI Entrez Gene Database, 4809)

Increased expression (297):
ARTN, GUCY1B1, LIPI, PYGO1, MMP26, SERTAD4, SLC25A30, ATL1, ZDHHC24, BICC1, GSTT2B, BTLA, ZNF181, ZNF175, CASP10, HSF2BP, STEAP1, BSN, CYP46A1, HYPK, GRIK3, RNF123, ZDHHC18, MYOM3, HES3,
PKD1L1, PLXDC1, PLXDC2, IRAK1, CNTNAP4, GABBR2, INHBC, IPO13, TMPRSS11D, ENPP2, ENPP4, ABCC9, ALOX15, CD7, ZBTB2, JAG2, ELF4, SLC26A8, ISM1, PCDHB4, ZNF582, CASP8, CACNB1, PARP16, GLIS1,
EHBP1L1, SYNGR3, TTPA, FAM229A, FAM89A, DPPA5, PLEKHM1, ABCB8, RASSF7, RASSF9, SLC39A13, ZNF555, F7, ADAM28, RASA4B, TRPC6, HYDIN, OSR2, CCDC68, KCNJ4, DSG3, HNRNPA1L2, FNDC7, TRPV2, SFTPD,
BAAT, GSG1, DENND6B, KRABD3, JCAD, MELTF, PDE4C, C6orf141, UNC5CL, SEMA4C, FRG2C, ARHGEF35, PDF, WDR64, ENKUR, ARMC5, THBS3, UGT2B4, FAAP24, RUBCNL, HACL2, NPIPA6, SMIM45, SPAAR, SPDYE21,
H2AC4, MAJIN, CENPVL3, TEKTIP1, CFAP100, TOGARAM2, INKA1, CBLIF, STUM, FASTKD3, ADORA2A, GAPDHS, FAM43B, FOSL2, TNFRSF1B, SERTAD1, MLPH, ISM2, NCAN, ZNF597, NKX3-1, ZRANB3, MEP1B, P2RY8, GPR3,
CLIP3, ARHGAP6, TMEM170B, CSAG3, KIAA1614, BEST4, TIMD4, GSTK1, GLI4, CDKN2A, UBXN6, HAPLN1, NAAA, CXCL14, ENOSF1, SLC22A25, PIGA, TCEAL1, PDGFRB, FAM222A, RARA, TBC1D10A, SWSAP1, OLFML1, IL20RB,
IL20RA, MEGF10-DT, CALB2, CLEC4D, HSD17B3, TMEFF2, AQP3, KIF21B, TTLL10, B4GALT3, OMG, ZFP69B, CASS4, P2RX7, ZP3, TMCC3, CCDC154, CCDC150, LRRC45, ANKLE1, PSD, SHISA4, PRR23A, MTUS2, TSPAN16,
ABLIM2, RIN1, DAGLA, PCSK2, MAP1A, TTC29, EVI2B, NPM2, LRRC26, GSDMA, PHOX2A, ZNF383, NBPF20, MOK, MDGA1, C6orf136, ABCB5, NEIL1, MAOB, SLC4A5, PIDD1, SMIM18, SMIM17, RNF207, SLC22A31,
TCAP, ART3, ARHGEF25, NEFH, ZFP37, TMEM81, ANPEP, STAP1, HELZ2, ANGPTL4, TMSB15B, VPS37B, LXN, INPP5J, FGF4, CCDC71L, NWD2, NR4A2, TRIB3, TSPEAR, ARID5B, PLXNA4, NPB, CAMK1G, PPP1R3D,
TOMM40L, NAT16, MT1F, PPEF2, NGDN, KCNJ12, SLC27A3, GDPD1, MST1, AK9, HARS2, SLITRK4, BCAS1, GPER1, ARHGAP21, ZNF562, TXNDC15, HMGA2, ANKS1B, CORIN, MORF4L2, SPRYD3, HNRNPM, CWC27, CYTH2,
PRMT2, TNIP1, IFRD1, TYRO3, EPG5, GALNT6, RALBP1, RBM12, RNF40, SKIL, SACK1G, MASP2, CISD3, SLC43A3, RILP, CPEB2, JAK3, H4C5, MEX3B, KCNK17, MAGEE1, CLDN23, NOS3, FADD, LPIN2,
CPNE1, STX8, MCM10, FCGRT, MFHAS1, MACROD2, FABP3, RPLP2, NDUFB6, PRDM2, ERCC2, SH3PXD2B, CTNND1, CEBPZ, ARRB2, CEP55, PDE10A, GPC2, RIOK2, AVL9, YIF1B, SOHLH2

Decreased expression (170):
ZBTB41, IKZF1, AP3B2, TACR3, ZDHHC16, ZSWIM8, RPIA, SETD1B, EPS8, KLHL12, FKBP15, ACSS2, ARL16, HLA-B, SOCS2, TNFRSF10B, SLCO5A1, ZNF622, MUTYH, OBSL1, FUCA2, DPY19L1, AK6, UBE3C, TYW3,
GPATCH2, CCNB2, EEF1AKMT2, ARL8B, SERHL2, MPP3, RAP2C, PEX16, CRELD1, CTDSP1, RDH13, SH3BP4, SLC44A3, PPTC7, CENPQ, ZNF354B, PLK3, PLK4, OR52A1, OLFML2A, NKD1, NMNAT3, TRIM46, SMARCD3, NFKBIA,
MPPED1, DUSP18, ASB6, KIF5A, CEACAM1, CWF19L1, CAPN5, RNF144B, PNMA8B, DNAAF11, CCDC192, CABYR, CD79B, ZDHHC1, THAP3, HMGCL, AHNAK, ST8SIA3, GAS2, ZNF174, SPSB3, E2F2, CAPN10, PEX6, FPGT,
KRABD4, IFT46, HELQ, RASGRP1, CCDC24, SPATA1, POLR3H, FBXL19, RAD51D, S100A10, EFCAB7, IBA57, RMDN2, PLLP, RELB, DHRS12, RIBC2, CDH24, HSD11B2, MYO15B, UBALD1, SLC4A4, PLCL1, SLC37A1, ZNF275,
BIN1, ASAH2B, MATK, MYOZ3, FBLL1, MAN2B2, RPP14, LPAR1, LPL, CYTH3, IFT140, ELP5, TAF1, IGSF8, NOP2, STN1, NES, C1RL, APMAP, CNOT1, LRRFIP2, TAF3, C9orf72, PTDSS2, IFI27L2,
MGAT1, CLHC1, UBE2T, CIAO1, GSTA4, ELP1, SALL4, MAGED2, RPS18, NFYC, POLE, SLC26A11, AP4M1, ZNF768, CASZ1, CCDC92B, CKMT2, ANO1, CADM4, CCR5AS, LRIG3, PIK3R1, TTLL1, HRH2, CLSTN3,
GLA, TFB1M, ZNF593, RPL35, G6PC3, TP53I3, FBXO33, GRSF1, INPP5F, MTPAP, FASN, VAT1, KITLG, GLTP, FAN1, KNL1, UBOX5, EXT1, NSMCE1, SEC24A
